Organism: Homo sapiens
Source: Harmonizome dataset CMAP Signatures of Differentially Expressed Genes for Small Molecules
Set type: small molecule perturbation
Association: gene-small molecule associations by differential expression of gene following small molecule perturbation
Measurement: gene expression by microarray

Increased expression (99):
- ACAN (aggrecan)
- ACVR1B (activin A receptor type 1B)
- AHSP (alpha hemoglobin stabilizing protein)
- AKTIP (AKT interacting protein)
- ALKBH4 (alkB homolog 4, lysine demethylase)
- AMBRA1 (autophagy and beclin 1 regulator 1)
- BAZ2B (bromodomain adjacent to zinc finger domain 2B)
- BCR (BCR activator of RhoGEF and GTPase)
- BICD2 (BICD cargo adaptor 2)
- CBFA2T2 (CBFA2/RUNX1 partner transcriptional co-repressor 2)
- CBFB (core-binding factor subunit beta)
- CCL19 (C-C motif chemokine ligand 19)
- CCNP (cyclin P)
- CCPG1 (cell cycle progression 1)
- CDYL (chromodomain Y like)
- CENPT (centromere protein T)
- CEP68 (centrosomal protein 68)
- CNOT2 (CCR4-NOT transcription complex subunit 2)
- DCP1A (decapping mRNA 1A)
- DELE1 (DAP3 binding cell death enhancer 1)
- DERL1 (derlin 1)
- DIO2 (iodothyronine deiodinase 2)
- DMAC2L (distal membrane arm assembly component 2 like)
- DNAJC12 (DnaJ heat shock protein family (Hsp40) member C12)
- EIF4G3 (eukaryotic translation initiation factor 4 gamma 3)
- EPS8L1 (EPS8 signaling adaptor L1)
- ETNK1 (ethanolamine kinase 1)
- EXOC7 (exocyst complex component 7)
- EXOSC9 (exosome component 9)
- F2RL1 (F2R like trypsin receptor 1)
- FASTK (Fas activated serine/threonine kinase)
- FASTKD4 (FASTK mitochondrial RNA regulator 4)
- FEM1B (fem-1 homolog B)
- FGFR1 (fibroblast growth factor receptor 1)
- FOXC1 (forkhead box C1)
- FXR2 (FMR1 autosomal homolog 2)
- GAST (gastrin)
- GPR21 (G protein-coupled receptor 21)
- GRIP2 (glutamate receptor interacting protein 2)
- HACD2 (3-hydroxyacyl-CoA dehydratase 2)
- HIF1AN (hypoxia inducible factor 1 subunit alpha inhibitor)
- HLA-E (major histocompatibility complex, class I, E)
- ICA1 (islet cell autoantigen 1)
- IQSEC1 (IQ motif and Sec7 domain ArfGEF 1)
- ITGA3 (integrin subunit alpha 3)
- KCNJ5 (potassium inwardly rectifying channel subfamily J member 5)
- LANCL1 (LanC like glutathione S-transferase 1)
- LMNB1 (lamin B1)
- LPIN2 (lipin 2)
- MAPT (microtubule associated protein tau)
- MBP (myelin basic protein)
- MT1HL1 (metallothionein 1H like 1)
- NCAPH2 (non-SMC condensin II complex subunit H2)
- NCOA1 (nuclear receptor coactivator 1)
- NFIC (nuclear factor I C)
- NGLY1 (N-glycanase 1)
- NPPA (natriuretic peptide A)
- NR4A1 (nuclear receptor subfamily 4 group A member 1)
- ORC4 (origin recognition complex subunit 4)
- P3H4 (prolyl 3-hydroxylase family member 4 (inactive))
- PARG (poly(ADP-ribose) glycohydrolase)
- PCDHB3 (protocadherin beta 3)
- PEX11A (peroxisomal biogenesis factor 11 alpha)
- PHKA2 (phosphorylase kinase regulatory subunit alpha 2)
- PIGV (phosphatidylinositol glycan anchor biosynthesis class V)
- PRB1 (proline rich protein BstNI subfamily 1)
- PRDM11 (PR/SET domain 11)
- PRDX2 (peroxiredoxin 2)
- PRRC2A (proline rich coiled-coil 2A)
- RAD54L (RAD54 like)
- RNPEPL1 (arginyl aminopeptidase like 1)
- RRP1B (ribosomal RNA processing 1B)
- SH3BP2 (SH3 domain binding protein 2)
- SHMT1 (serine hydroxymethyltransferase 1)
- SIGMAR1 (sigma receptor chaperone 1)
- SLC16A3 (solute carrier family 16 member 3)
- SLC30A1 (solute carrier family 30 member 1)
- SNAPC4 (small nuclear RNA activating complex polypeptide 4)
- SOAT1 (sterol O-acyltransferase 1)
- SPA17 (sperm autoantigenic protein 17)
- SSH3 (slingshot protein phosphatase 3)
- SZRD1 (SUZ RNA binding domain containing 1)
- TGFBRAP1 (transforming growth factor beta receptor associated protein 1)
- TNK1 (tyrosine kinase non receptor 1)
- TPST2 (tyrosylprotein sulfotransferase 2)
- TRADD (TNFRSF1A associated via death domain)
- TRAPPC12 (trafficking protein particle complex subunit 12)
- TRIM29 (tripartite motif containing 29)
- TTC39A (tetratricopeptide repeat domain 39A)
- UBL3 (ubiquitin like 3)
- UQCC1 (ubiquinol-cytochrome c reductase complex assembly factor 1)
- WNT7A (Wnt family member 7A)
- WSCD1 (WSC domain sialate O sulfotransferase 1)
- YKT6 (YKT6 vesicular SNARE protein)
- ZBTB43 (zinc finger and BTB domain containing 43)
- ZNF140 (zinc finger protein 140)
- ZNF473 (zinc finger protein 473)
- ZNF609 (zinc finger protein 609)
- ZNHIT2 (zinc finger HIT-type containing 2)

Decreased expression (99):
LMBR1L MYO1E ACIN1 ADAMTSL4 PAK3 LOC642236 SCPEP1 SULT1B1 ARHGEF10L CP ACSF2 DUSP5 TTC4 GPATCH2L A4GNT LAMB3 SEMA6D PGS1 LLGL2 LONRF3 FGFBP1 TNS2 TMPRSS5 OR1D2 BCORL1
CD2 BCL2L14 MLN EPS8L3 NPIPB15 CPNE7 LUZP4 NUAK1 OXTR BTNL3 CD82 HOXC5 ATG10 DOK5 ZNF510 ALDH2 UBTD1 RLBP1 TPST1 KRT38 DNAJB6 GPX2 RAB4B CIDEB OR10H3
LCN1 ZNF219 PACC1 CSN2 MRNIP XYLT2 ETNK2 FUZ MACROH2A2 GTF2H2B CDC42BPB GPRC5D ZNF507 ENTPD3 HERC1 PTPRT SLC10A1 ENTREP1 IRF9 KRT9 SCN10A KRT1 EPHA2 LRRC15 CARTPT
CLEC4E AXIN1 TEDC2 RASL11B GP6 SELL GRPR CATSPERZ ADAP2 DSCAM NR1D2 CCZ1 SUSD4 LIN7B OR10J1 ZFHX4 SLC20A2 ABL2 DNMBP CROT AKR1B1 METTL25B THBS4 CA9

Gene set: bucladesine-591
